Monocyte U937-Cas9 Wt Irf2Ko GSE132178 2
Homo sapiens, Enrichr library RNAseq Automatic GEO Signatures Human

Study: GSE132178
Set type: genes differentially expressed between conditions of a GEO RNA-seq study

Up-regulated or higher (250):
ABI3BP, ABLIM1, AC007325.4, AC110926.4, ACKR2, ACTG1P10, ACTL8, ADAR, ADGRE2, AGBL2, AKAP3, AL034550.1, AL135791.1, AL354822.1, ANKRD18EP, ANKRD22, AOC1, APOC4-APOC2, ARAP2, ARHGAP31, ASXL2, ATF7, ATP11A, ATP6V0A1, BACE2,
C10orf95, C5AR1, C9orf43, CCDC71, CCL23, CD101, CD22, CD300C, CD38, CD52, CD82, CD84, CDC42EP2, CEP41, CHI3L1, CHRNA3, CLN6, CNOT4, COL1A1, COL28A1, CR1, CRYBG3, CTSD, CTSO, CTXN1,
DAND5, DBN1, DEFB1, DENND10P1, DHX9, DPYSL3, DUSP6, DYSF, EIF3A, EIF4G1, EIF4G3, EIF5, ELFN1, EP300, ETV4, ETV5, EXTL3, FADS2, FCAR, FCGR2B, FCGR2C, FGD3, FGL2, FILIP1, FOSL2,
FPR2, FTH1, GAPT, GATC, GBA1, GBP2, GPR84, GRK5, GRTP1, GTF2IRD2, H2AC17, H2BC19P, HAVCR2, HBEGF, HERC3, HMOX1, HNRNPUL2-BSCL2, HS3ST2, HSH2D, HSPA7, HSPA8, HSPE1-MOB4, ID3, IFI16, IFI30,
IGF2BP3, IGHVII-30-43, IL2RB, INO80B-WBP1, INPP4B, INSIG1, IPCEF1, ITGAL, ITGAM, ITGAX, KAT6B, KIF26B, KIR3DX1, KMT2E, LA16C-431H6.6, LGALS12, LGALS3BP, LGALS9B, LGALS9C, LILRA1, LILRA2, LILRB1, LILRB2, LINC01347, LINC02898,
LPXN, LSP1, LY6E, LY86, MACIR, MAML3, MED1, MEX3A, MOB3A, MOSPD3, MT-ATP8, MT-CYB, MT-ND2, MT-ND4L, MT-ND5, MT2A, MTCO1P12, MTMR11, MTND2P28, MTRNR2L4, MTUS1, MYBPC3, MYOF, NBPF26, NCF1C,
NCR3LG1, NDUFV2P1, NEXN, NOMO3, NPM1P35, NPTX2, NQO1, NRGN, NT5DC2, PAQR4, PCDHA10, PDXDC2P, PDZD8, PGK1, PHF6, PHLDA1, PHOSPHO1, PIK3CG, PKD1P1, PLEKHA4, PODXL, POU2F2, PSD3, PTAFR, PVRIG2P,
PYHIN1, RASSF5, RBM14-RBM4, RFX7, RHOBTB2, RORB, RP11-1035H13.3, RP11-124L9.1, RP11-219A15.1, RP11-234B24.6, RP11-435I10.3, RP11-463D19.2, RP11-468E2.2, RP11-51F16.8, RP11-529K1.3, RP11-958N24.1, RP5-1021I20.4, RPL23AP42, SAMD9L, SELL, SEMA4D, SH3BGRL3, SIGLEC12, SIGLEC17P, SIGLEC22P,
SIPA1L3, SIRPB1, SLAMF8, SLC15A3, SLC25A22, SLC29A1, SLC6A6, SRCAP, SRGAP2D, STAT1, STX1A, SUCNR1, SYNE1, TAPBPL, TASOR2, TCF20, TEX22, TM4SF19, TMEM132B, TMEM154, TNFRSF12A, TNFRSF14, TNR, TP53I11, TRANK1,
TRIB1, TRIM34, TRIM61, TRPM2, TUBA1A, TUBAP2, TUBBP1, TYROBP, U2AF1, UBASH3B, UBE2F-SCLY, UBE2SP2, UBTF, ULK4P1, URGCP-MRPS24, USP37, VAC14, VGF, WDR44, XPO6, ZBED6, ZBTB2, ZBTB21, ZNF385A, ZNFX1

Down-regulated or lower (250):
DTX3L, RCCD1, PHF11, SHLD2P1, SOHLH2, NSUN5P2, ZNF16, GCA, CHKA, SLPI, GIMAP1, C2orf72, CCN6, FAM111A, HERC6, IFI6, IRF2, GAL, RPL7P23, CBX4, GABARAPL1, EEF1A1P11, THBS4, MZT1, AC004057.1,
RFPL3S, SAMD9, LEAP2, ZNF512, CAB39L, NBDY, MSH5-SAPCD1, CDKN2B, SLC22A16, SLX1A, RP11-864I4.1, XRRA1, SLC14A1, CLEC2D, DYNC2LI1, RP13-104F24.1, PDGFA, ASNS, RPL12P17, ALDH2, RPL3L, YPEL1, GOLGA6L10, RP11-507E23.1, GKAP1,
MS4A2, CARD16, CPEB1, IAH1, RPS26P31, DNAJC3, JAM3, MTRF1, USP18, CASP1, ERMARD, RPL9P8, COQ5, DCUN1D2, TCHP, FN3KRP, TSC22D3, CLYBL, PARP14, CTBS, CLTRN, LETMD1, RHPN2, GPCPD1, NBPF17P,
FAM114A1, IL17RD, IRF4, GLUL, ZNF133, RPL23AP24, SCG5, CPT1C, GIMAP2, NCALD, ZNF605, TICAM2, ME3, NPFFR1, SMKR1, FSD2, SLC4A5, MAGEF1, BTN3A1, POLB, BTN3A2, PPP1R3F, EEF1A1P9, FGF7, ALG13,
RP11-536C10.12, GBP3, MCCC1, AMACR, MANBA, BNIPL, NEK3, SRP19, ANKRD10, BRSK1, CASP7, ZNF248, PRORSD1P, CEBPG, RPL39L, RPL13AP5, DDIT3, SRSF5, AC008132.13, CCDC71L, AMT, CCDC181, SHFL, RPL3P4, DST,
CEP170P1, DDX60, WDFY2, UBA7, BTN2A3P, C1QTNF3, RP11-214N16.2, LYSMD4, RBMX2, ZSCAN5B, RP9, ZNF558, CLDN12, RPS4XP11, DHRS3, TMEM51, EBPL, UHRF2, CASP4, APOL2, IL11RA, CLHC1, RPL17P50, F8A3, NOG,
ZNF799, UQCRHL, NBR2, FRG1BP, TPST1, PDE8B, RILPL1, TRAF5, RPL35P5, OTULINL, RP11-795F19.5, RP11-159D12.5, NOP53, ABHD3, TF, ERO1B, PCCA, ZMYND12, RP11-366M4.11, TBCC, NXN, CDH3, TMEM178A, BSPRY, ACAD11,
GARIN2, USP33, JAG2, SMCO2, ZNF211, EEF1A1, NSUN3, ANXA2R, SEPTIN7P2, USP6, LDC1P, ZFAND4, BTBD10, PILRB, VIL1, IFIH1, FBXL5, TMEM54, PSME1, RP11-452N17.1, PSAT1, SYCP2, PLGLB1, RAB2B, RP11-434D12.1,
PGBD1, VEGFA, ZNF875, LRRC75A, ZNF767P, BTN3A3, MPC2, DIPK1B, TMEM14C, PSMB9, IL15RA, METTL6, AC002398.9, ALPK1, ERAP2, C8orf44, LYG1, FAM156B, RP11-435I10.4, H2AJ, NUDT17, SCX, GSDMB, SDCCAG8, RP11-599J14.2,
OSGEPL1, RPSAP19, RRAGB, WNT2B, GPRC5B, RSAD1, VAMP5, EEF1A1P14, UBE2L6, CPQ, SPATA31G1, ACSM3, ISY1-RAB43, PIWIL4, ZNF160, EIF2S3, IRF8, ZNF419, YPEL5, AC090804.1, RP1-152L7.5, HERC5, CH17-264B6.3, CHRNA7, CTNNAL1
